Organism: Homo sapiens
Source: Harmonizome dataset Carcinogenome Chemical Perturbation Carcinogenicity Signatures
Set type: small molecule perturbation
Association: gene-small molecule perturbation associations by differential expression of gene following small molecule perturbation
Measurement: gene expression by L1000 assay

Increased expression (21):
E2F2, ST3GAL5, MYL9, ADAM10, IKBKE, COMP, ACAA1, CXCR4, NUP133, DNAJB2, TIAM1, DDX10, ID2, VGLL4, EVL, DHRS2, PLSCR3, DDX54, OLFML2B, ADRB2, TCEAL4

Decreased expression (13):
- BASP1 (brain abundant membrane attached signal protein 1)
- GDF15 (growth differentiation factor 15)
- BAG3 (BAG cochaperone 3)
- TEX10 (testis expressed 10)
- RNF167 (ring finger protein 167)
- SLC5A6 (solute carrier family 5 member 6)
- YME1L1 (YME1 like 1 ATPase)
- TIMM17B (translocase of inner mitochondrial membrane 17B)
- DHRS7 (dehydrogenase/reductase 7)
- SLC7A5 (solute carrier family 7 member 5)
- ENOPH1 (enolase-phosphatase 1)
- ABI1 (abl interactor 1)
- WAC (WW domain containing adaptor with coiled-coil)

Set: CRCGN016_MCF10A.WT.HP_24H:N17
vinylidene chloride 35.1 um perturbation at 24 h in MCF10A.WT.HP (Carcinogenome)
